Nilutamide
Homo sapiens, Enrichr library LINCS L1000 Chem Pert Consensus Sigs

Set type: genes differentially expressed after treatment with a drug or compound
Resource: https://maayanlab.cloud/sigcom-lincs/#/Download

Up-regulated or higher (247):
ACKR3, ACSL5, ADAMDEC1, ADGRF5, ADIRF, ADRA2A, AEN, AFP, AGPAT5, AGTR1, AKR1C3, ALCAM, ALDH18A1, AMIGO2, APOA1, ASF1A, ATIC, ATP6V1B1, ATP8B1, BAG1, BARD1, BATF3, BIK, BLNK, BMP6,
BST2, C7, CALCA, CAST, CAVIN1, CCDC51, CCL19, CCNF, CD200, CD38, CD69, CD79B, CD9, CDH17, CDH2, CEACAM5, CFH, CHST15, CHST2, CLIC2, COG7, COL5A1, COLEC11, CPT1A, CRK,
CXCL10, CXCL11, CXCL12, CXCL13, CXCL9, CYBA, CYFIP2, CYP4B1, CYTIP, DAAM1, DACT1, DCN, DDX42, DFFB, DIPK1A, DKK3, DLK1, DMD, DNAJA3, DNAJC15, DNASE1L3, DPEP1, DPYSL3, DSG2, DUSP2,
DUSP5, EAF2, EGR2, EHD3, EHD4, ENPP1, EPCAM, EPYC, ERG, ESR1, FABP1, FGFR4, FGL2, FHOD3, FLRT2, FOLR1, FRZB, FUT8, FZD1, GAS1, GBP1, GDF15, GINS2, GLT8D2, GMPR,
GPX2, GREM1, GRWD1, GUCY1A1, HEPH, HERC6, HNMT, HOXB2, HPGD, HSD11B2, ICAM2, IDO1, IFI44, IFI44L, IFI6, IFIT1, IFIT3, IFRD2, IGFBP5, INAVA, IQGAP2, ISG15, ISG20, JCHAIN, JMJD6,
KCNE4, LAMP3, LAMP5, LANCL2, LGALS2, LHFPL2, LMO2, LUM, LXN, LY6E, MAST4, MEIS1, MELK, MGLL, MISP, MRPL17, MRPS16, MSH6, MSLN, MTHFD1, MX1, MX2, MYB, MYLK, MZB1,
NAAA, NDUFB8, NEFH, NID2, NOC3L, NPR1, NPY1R, NRCAM, NT5E, NVL, OAS1, OAS2, OAS3, OXTR, P2RX5, P2RY14, PAPSS2, PCSK1N, PDGFRA, PDZRN3, PEG3, PIEZO2, PIP5K1B, PKIG, PLAC8,
PLAT, PNMA1, PNO1, PODXL, POLE2, POU2AF1, PPP1R3C, PPRC1, PSCA, PTPRC, PWP1, QPRT, RAP2A, RARRES2, RGS1, RHOH, RMND1, RPP40, RSAD2, SCAND1, SCGB2A1, SEMA6A, SFRP4, SGCE, SLAMF7,
SLF2, SLIRP, SMYD3, SOX13, SPATS2, SPINK1, SPINK2, SPTBN1, SRM, ST6GAL1, SWAP70, SYNJ2, TBC1D4, TBX2, TBXA2R, TCF21, TCIM, TFPI, TGIF2, THBS1, TIMM17B, TIMM9, TIMP3, TMEM126B, TMEM176B,
TNFRSF17, TNFSF4, TOR4A, TSLIG3A, TSPAN12, TSPAN3, TSPAN7, TSPAN8, TUBB2A, TUBB6, TWNK, UBAP2, UROD, USP13, VDR, VIL1, WEE1, WFDC1, WIPF1, WSB1, XBP1, ZNF185

Down-regulated or lower (245):
ACSL1, ACSL3, ACTB, ADAM9, ADCY2, ADGRA3, AGTPBP1, ALDH1A3, ALOX5, ALOX5AP, ANXA1, APBA2, APLP2, APMAP, AQP9, ARPP19, ARRB2, ASNS, ASS1, ATP6V0E2, AZU1, BACH1, BAD, BAG3, BCAP29,
BCAP31, BCL6, BPI, BSG, C1R, C1RL, CA12, CA2, CAMP, CAPNS1, CAPZB, CAV2, CCL18, CCL2, CD14, CD1A, CD1B, CD1E, CD4, CD59, CEACAM8, CENPE, CFB, CFD, CHI3L1,
CHN1, CHPT1, CHRNA3, CLCA2, CLDND1, CLEC5A, CNPY3, COL6A1, COL6A2, COPS7A, COXFA4L2, CPD, CRYAB, CSF3R, CST3, CST6, CTNNA2, CXCL1, CXCL5, CXCL8, CXCR2, DAZAP2, DDAH1, DEFA4, DHCR7,
DKK1, DLD, DLX5, DSC3, DSG1, DST, DSTN, DYNC1I1, ECT2, EDN3, EFHD2, ELANE, ELOVL5, ETNPPL, EXPH5, F13A1, F3, FABP7, FAM110B, FAM8A1, FBN2, FBXL5, FCER1G, FCGR3B, FCGRT,
FCN1, FGFBP1, FGR, FOXG1, FPR1, FYB1, G0S2, G6PD, GABARAPL1, GABRA1, GANAB, GAS7, GFAP, GFPT2, GGH, GLUL, GNAQ, GNAS, GPM6B, GPRC5B, GRIA2, GSTA4, GSTM3, HAL, HBB,
HMGCS1, HPCAL1, HPCAL4, HS3ST2, HSD11B1, HSDL2, HSPA6, IL1A, IL1RN, IL32, IMPA2, IRS2, ITGAM, ITGAV, ITGB2, KLF7, KLK11, KRT17, KRT6A, KRT6B, LCN2, LEF1, LGALS1, LMO4, LTF,
LYPD3, LYST, LZTFL1, MAN1C1, MCL1, MGP, MKNK1, MLF2, MMP8, MMP9, MNS1, MPO, MS4A3, MYBL1, MYO1F, NAMPT, NBPF10, NCF2, NFATC3, NINJ1, NMT2, NMU, NOTCH3, OLFM4, OS9,
PAK1, PARP8, PCSK1, PDZK1IP1, PGD, PGGHG, PI3, PILRB, PKP1, PLAUR, PLEKHA1, PLOD2, PLTP, PPL, PRDX2, PRTN3, PSAP, PTX3, RAB7A, RAD23B, RASGRP1, RFNG, RORA, RTN3, S100A12,
S100A8, S100A9, SC5D, SDC2, SDCBP, SERPINA3, SERPINB7, SERPINF1, SIRT3, SLC4A1, SOD2, SPAG1, SPP1, SPRR1B, SQOR, SRPK2, STK39, SVIL, TACSTD2, TAGLN2, TAPBP, TBC1D31, TCN1, TCTN1, THBD,
THBS4, THEMIS2, TMBIM1, TMEM45A, TNFSF10, TP63, TPSAB1, TPSB2, TRIB3, TSPAN1, TSPYL5, UAP1, UBXN2B, VEGFA, VPS72, VTCN1, WFDC2, YME1L1, ZBTB18, ZNF331
